# SIX1

Organism: Homo sapiens
Source: Harmonizome dataset CM4AI KOLF21J CRISPRi Gene Perturbation Atlas
Set type: gene perturbation
Association: gene-gene perturbation associations by differential expression of gene A following perturbation of gene B
Measurement: gene expression by RNA-seq

SIX homeobox 1. The protein encoded by this gene is a homeobox protein that is similar to the Drosophila 'sine oculis' gene product. This gene is found in a cluster of related genes on chromosome 14 and is thought to be involved in limb development. Defects in this gene are a cause of autosomal dominant deafness type 23 (DFNA23) and branchiootic syndrome type 3 (BOS3). [provided by RefSeq, Jul 2008] (NCBI Entrez Gene Database, 6495)

Increased expression (232):
ATP13A5 DHX58 DNASE1L2 CELA3B HES7 MCCC2 TM4SF20 PCDHGB3 MYBPC3 GSTM5 CCL5 KCNJ9 CELF3 GNLY CYP26C1 FPR3 SLC22A10 P2RY4 ATG2A TPBGL TMPRSS11A LY86 CSRP3 ASB15 GPR52
ARHGAP33 FOLR2 C1GALT1C1L RFX6 MUC20 HBD KRT72 B3GNT6 ACOT12 AVP BMP5 STK35 TDO2 TRIM42 RTN4IP1 SCNN1G SSTR5 PECAM1 ZNF236 PAIP2B RFPL2 TRPV5 B3GALT2 RPL32 LCN10
KCNE1 ENC1 CIMAP1D PNLIPRP2 MYH7 DNAAF1 OR2T8 FIMP1 PIRT RDH8 RAB38 OR52E4 SPATA25 VSIG2 ALX4 AVPR1B CPHXL CFAP107 GARIN6 CFAP206 DUSP29 ELAPOR2 PLPP4 GGTA1 STING1
GIPC3 ZAR1 ABCA8 GATA2 ARMS2 SLC12A3 APOBEC1 SLAMF8 FCER2 MAL DAO FOSL2 TNFRSF14 RHOXF2 RPS18 CDSN SBSN OR7D2 KL LTA MOV10L1 ABCB11 FRK PABPC1L2A IL7R
SAMD15 OPN5 CSN2 KLHL33 MAGEB17 ADAM2 GLT1D1 SULT2A1 MAB21L3 IRGM POU2AF1 RASGRP3 OR2L3 CCL17 IL19 KLF4 NANOGNB CYSLTR2 MORC1 PLSCR2 CH25H CST7 S100A14 BTNL2 CLRN1
CLRN2 CXCR6 CTAGE4 IL1A GRIN3B LMAN1L POU4F1 SERPINB5 SERPINB8 PPP1R27 CLEC18B DRC7 BTG4 MSMB SLC36A3 IGIP ZFP42 LGALS14 SLC22A24 ZNF843 LRP8 TH ITGA8 CD200R1 PTHLH
NT5C1A QRFP CFAP126 ITGAM HHIPL2 PRSS22 CHRDL2 FGF16 METTL15 R3HDML GLT6D1 GPBAR1 TEX38 LOXL4 UBR5 CD80 GPD1 PTPN7 NLRP4 PXT1 POTEI RPL31 PRSS57 CD180 OR14A2
ALOX15B BTBD16 C5AR2 C17orf78 PF4V1 ANGPTL3 PGPEP1L LPA DAND5 MRGPRX3 CYB561 TESK2 ERVV-2 NOS2 EDNRA KIF6 AHRR OR2A42 SRSF6 NFE2L2 LRRC20 EPS15 NPNT SBK1 UBE2Z
LCORL JARID2 SELENOW AGBL1 ASXL2 RBBP9 ISCU TMEM160 AUP1 PPARD FIGNL2 C1orf56 GPD2 ITGAE COLGALT2 TUSC3 GPX1 PDIA5 ADPRH SPOPL RPL7L1 H4C9 EME2 ZBTB26 INPP5B
PPRC1 TMEM135 TXNL4B PRR19 TSR1 STK31 ADGRL4

Decreased expression (125):
BMP1, SYCP1, EDNRB, ZNF563, ZNF704, EGF, IBA57, GTF2A1L, PCDHA10, BNIP3, LACC1, MPZ, KAT5, CXCL5, INPP5J, LRCH3, MED30, NUTM2E, C3orf52, XKRX, LMNTD2, LHX8, GCHFR, CLDN18, C20orf203,
SLC35E2B, CRYZL2P-SEC16B, UFSP1, IFT70A, MAPKAPK3, TMEM255A, ADGRG6, ZNF184, SSX2IP, H2BC17, NUDT19, LHFPL3, CCDC74B, COL23A1, ZCCHC10, SKIC3, EFNA2, FBXW5, GABPB2, WIZ, ACTR6, TMEM8B, SLC1A2, C4orf50, SLC5A11,
MUSK, TNS1-AS1, LOC124902436, CPED1, SPDYE6, RNF103, CD96, SLC6A3, ZNF501, KLRF1, CHCT1, CTXND1, TMEM151A, NHLRC1, CLCNKB, LCN1, IGFBP7, PTGDR, TCAP, NRGN, CITED1, LRRC43, GPR146, CCNA1, ABHD6,
GYS2, ATP1A4, CNGB1, PLET1, RPP21, CCDC150, ZFP69B, TET3, GDF3, DNAAF3, THOC3, FZD9, MDGA1, CCDC66, FAT4, CFLAR, TJAP1, NEK11, TMEM170B, KCNJ6, HNRNPL, BMP7, ARNT2, SPOCK3, RAB19,
ZNF230, ELOA, DTD2, FAM151B, SRP19, NOC2L, ZNF892, NTF4, BCL2, FBLN2, JHY, TMEM25, RELL2, PGM1, RRP9, CADPS2, PATL1, ZNF618, MTUS2, MCCC1, GAS2L3, CYP2C8, ADGRG3, LAD1, ATP9B
